Gene list: Talc_NCI-H460
Species: Homo sapiens
Database: Harmonizome dataset Tahoe Therapeutics Tahoe 100M Perturbation Atlas
Description: Talc perturbation in NCI-H460 cell line (Tahoe Therapeutics)
Set type: drug perturbation
Association: gene-drug perturbation associations by differential expression of gene following drug perturbation
Measurement: gene expression by RNA-seq

Increased expression (100):
NAMPT TM4SF1 CDH11 PGK1 EFNA5 RGS2 NPM1 TFPI2 SERPINB2 CXCL8 PCBP3 ERRFI1 DDIT4 NEK7 FAM13A TGFBI HIF1A TRIO NCKAP1 AGFG1 TGFBR1 BZW1 RAB3B SRGN CYP1B1
ITPRID2 MXI1 ELL2 DGKD EIF3A ESYT2 TOP2A TFPI ENO1 ARL6IP1 ATP13A3 RAI1 ECT2 PLAUR EPB41L3 SEPTIN10 OGA MKI67 CXCL1 BIRC2 RPL4 ARHGAP29 RO60 TBXT USP3
CRIM1 HADHA SRP9 PSME4 SFXN1 LAMC1 PUM2 KIAA1958 NGLY1 H1-4 RPL6 STC1 TMEM263 LIMCH1 TM9SF2 BRWD3 SAMD4A BNIP3 SMURF1 RSL1D1 CKAP5 RPL3 SUB1 PPFIBP1 MLKL
TIAL1 CLDN1 CTSC ZFR HP1BP3 FMNL2 RPS6KA3 TNPO1 ANKRD36 KDM3A BCLAF1 ECPAS PPP2R2A AFDN ACSL4 IL1RAP TNIP1 SLC16A6 SLC25A37 WWTR1 CFLAR YWHAE KLF6 TAF1D CORO1C

Decreased expression (100):
GAPDH HSP90B1 FN1 CD55 VIM FTH1 RPS6 TMSB10 P4HB PDE4D RPLP1 RPL35A EEF2 IGFBP3 ABL2 HERC4 PKM HSP90AA1 PHLDA1 ERO1A S100A6 PABPC1 EGR1 TPT1 COL5A2
PLEKHA5 RPS24 CALR RPL23 PITPNC1 FTL LOC112694756 MCL1 PDE10A COL4A5 LDHA MDM2 RPLP0 HNRNPA1 NALF1 NDRG1 HSPD1 RBPJ RPS19 CITED2 PDE3A UBC RPS4X PDIA3 POTEF
PLCB1 ARIH1 RPS23 RPL28 GPRC5A RPS8 ASH1L RPL39 ZNF207 RTN1 YBX1 ZSWIM6 PCBP2 RPL9 SCD RPLP2 RPS21 FNDC3B EEF1G LAMA5 HSPA9 HLA-B HSPA5 GLRX RPL34
TXNRD1 RPL31 ZC3HAV1 ADAMTS6 RPS16 RPS28 DPP10 DOCK4 GRB10 AGAP1 RPL27A RPL11 RPL38 PFN1 MAP4K4 RPS14 DOCK5 EXT1 GNAS TOB1 RPS20 DCBLD2 SLC38A2 S100A10 RASSF8
